Set: BRD-K14844937_-666_HT29_6.0_h_10.0_um
Species: Homo sapiens
Database: Harmonizome dataset LINCS L1000 CMAP Signatures of Differentially Expressed Genes for Small Molecules
Set type: small molecule perturbation
Association: gene-small molecule associations by differential expression of gene following small molecule perturbation
Measurement: gene expression by L1000 assay

Increased expression (5):
- 1060P11.3
- ADH1B (alcohol dehydrogenase 1B (class I), beta polypeptide)
- CPT1A (carnitine palmitoyltransferase 1A)
- FGFR3 (fibroblast growth factor receptor 3)
- TNFSF4 (TNF superfamily member 4)

Decreased expression (23):
- ADORA2B (adenosine A2b receptor)
- ATF3 (activating transcription factor 3)
- BASP1 (brain abundant membrane attached signal protein 1)
- CA12 (carbonic anhydrase 12)
- CXCL1 (C-X-C motif chemokine ligand 1)
- CXCL8 (C-X-C motif chemokine ligand 8)
- FLNA (filamin A)
- FOSL1 (FOS like 1, AP-1 transcription factor subunit)
- GPRC5A (G protein-coupled receptor class C group 5 member A)
- HMGCS1 (3-hydroxy-3-methylglutaryl-CoA synthase 1)
- IER3 (immediate early response 3)
- JUNB (JunB proto-oncogene, AP-1 transcription factor subunit)
- KLK11 (kallikrein related peptidase 11)
- LDLR (low density lipoprotein receptor)
- LTF (lactotransferrin)
- MMP9 (matrix metallopeptidase 9)
- MRPS2 (mitochondrial ribosomal protein S2)
- PPP1R15A (protein phosphatase 1 regulatory subunit 15A)
- PTGS2 (prostaglandin-endoperoxide synthase 2)
- SCD (stearoyl-CoA desaturase)
- TGFB1 (transforming growth factor beta 1)
- TIPARP (TCDD inducible poly(ADP-ribose) polymerase)
- TPM4 (tropomyosin 4)
